Organism: Homo sapiens
Source: Harmonizome dataset NIBR DRUG-seq U2OS MoA Box Gene Expression Profiles
Set type: drug perturbation
Association: gene-drug perturbation associations by differential expression of gene following drug perturbation
Measurement: gene expression by RNA-seq

Increased expression (3):
- COX7C (cytochrome c oxidase subunit 7C)
- MYL6 (myosin light chain 6)
- RPL11 (ribosomal protein L11)

Set: CB-62-TB77_0.01uM
Dose=0.01uM, Methyl mycophenolate, Inosine 5'-Monophosphate Dehydrogenase Type I (IMPDH I) Inhibitors;Inosine 5'-Monophosphate Dehydrogenase Type II (IMPDH II) Inhibitors targeting IMPDH1, IMPDH2 (Novartis, 6478685)
Link: https://pubchem.ncbi.nlm.nih.gov/compound/6478685
